Gene list: HMGA2
Organism: Homo sapiens
Source: Harmonizome dataset CM4AI KOLF21J CRISPRi Gene Perturbation Atlas
Set type: gene perturbation
Association: gene-gene perturbation associations by differential expression of gene A following perturbation of gene B
Measurement: gene expression by RNA-seq
high mobility group AT-hook 2. This gene encodes a protein that belongs to the non-histone chromosomal high mobility group (HMG) protein family. HMG proteins function as architectural factors and are essential components of the enhancesome. This protein contains structural DNA-binding domains and may act as a transcriptional regulating factor. Identification of the deletion, amplification, and rearrangement of this gene that are associated with myxoid liposarcoma suggests a role in adipogenesis and mesenchymal differentiation. A gene knock out study of the mouse counterpart demonstrated that this gene is involved in diet-induced obesity. Alternate transcriptional splice variants, encoding different isoforms, have been characterized. [provided by RefSeq, Jul 2008] (NCBI Entrez Gene Database, 8091)

Increased expression (228):
PPP1R14D UBXN10 TRPC7 PRSS22 ASB11 PCDHGB7 FAM186A MYOT LRRK2 DNAJB7 FAM228A F5 TMEM176A DNAI7 NWD2 RGS8 HLA-DPA1 NPIPA6 GPR149 CAPSL USP50 FOLR1 CD14 TMEM176B OASL
DMP1 SLC46A2 OR7A10 OR4N2 HDC ATP13A5 WEE2 FAM180A OR5P3 SLC6A18 SCGB3A1 PDIA2 EPPIN SSTR4 FGF21 NUGGC CA6 PTGER2 CRH TTLL8 MAGED4 RSPO3 KCNJ5 PGBDF MDH2
IFI44L IQCJ OR10A2 OSR2 GJB3 LRRC55 SLC37A2 CLDN2 DRC5 STING1 SPI1 FRG2C FMO1 COXFA4L3 APOBEC3H CYLC1 WNT16 TBXT TRARG1 AJM1 NOTCH2NLB IHO1 CFAP276 ARMH2 PPDPFL
TERB2 H2AP RTL5 ARMCX5-GPRASP2 SELL SH3TC1 SLC45A2 TFEC TLR7 SIM2 SMARCA2 HPR OR7C1 TBX5 ARMS2 C7orf57 CLEC6A OSTN SDR16C5 TAS1R3 TIMD4 OPN4 ABHD15 PGA5 TEX101
TCF21 KCNJ11 ITPKA ZBED6 CLRN2 LRRC38 WFDC8 ALLC ZPLD1 SPATA4 ANGPTL6 C22orf42 C2CD4B CYP2C19 BTNL3 FGF10 PRND DHRS7C PLA2G4E AGR3 TBC1D21 SLC40A1 AURKC ACTR3C PCDHGB5
MAGEA2B SUPT20HL1 KLHL1 BAHCC1 IDI2 MZB1 STEAP4 SLC38A3 LGALS12 TDO2 TPPP TEX26 GJC2 GOLGA8K RIIAD1 SPACA3 SP5 SP6 SULT6B1 KCNK15 KIAA1755 CRYBA1 VPREB3 PATE4 SLC17A8
NT5DC4 GFRAL PRSS21 IL17B DLX3 BTBD16 TMEM88 GALNT5 NBPF8 TMEM147 DDTL PLAAT1 HTR1E NDC80 ZNF571 COX20 SNAI1 SH3RF3 PABPC1 TOP1 PCDHGA10 MAP10 FAM131A TGFB2 SSX2IP
TMA16 CIMAP1B SEMA5A RBP4 A3GALT2 TUB COL16A1 MYL6 MCTP2 CZIB IFI30 ABCG1 TIRAP KLRG2 PET100 RBM33 SFXN1 TNKS S100A11 GLOD4 STXBP5 TPMT ACSL4 MTG2 PDLIM1
PTEN SUPT4H1 RALGAPB GK B9D1 RHBDF1 BCL2L14 SLC7A14 TUBA1C PRKAR1A RMI2 LPIN1 SRSF8 ZNF471 TAMALIN NKX3-1 CCNI2 TRIM17 TMIGD2 C10orf90 KCTD5 ZZZ3 ZNF641 LGALS3 POP5
PDP1 NARS1 C2CD5

Decreased expression (116):
CAV3, TMED3, DNMT1, GABRA4, HAUS5, DNAJB12, HMGA2, PIGA, ART4, SLC25A45, MEI4, EQTN, COL19A1, H4C4, ACSM1, SNTN, NFE2, CLASP1, TAL2, SOX30, ITIH6, MUSK, NFAM1, ANKRD2, ACOX2,
CFAP141, CSRNP1, PABPC1L2A, ADAM2, C1QTNF9B, CDH22, GSC2, ELAVL3, LGALS14, ELAVL4, CHST5, CEACAM1, FHIP2A, SNAP91, TRIM73, NEK4, MBD1, PIP4P2, TP53, EPHA2, KCNH6, RHPN1, EXOSC2, CACUL1, TMEM128,
TPRN, KBTBD7, SFXN2, SLC39A11, MAST1, POM121L2, DPYS, STOML2, CCDC86, NPAT, PEX10, FAM171A2, ARHGAP26, ACE, GNA11, MEIS2, CIART, GALE, FGD4, NOTCH3, SPATC1, LRRC20, LACC1, TTC8, PATZ1,
WDR33, CPSF7, GRIK5, DUSP15, ZSCAN23, CACNA2D3, TMEM129, RORA, ZNF593, GNPTG, SEC11C, ANXA4, KDM4C, PCDHGA8, CEP72, ARL14EP, NRXN1, CA9, GNL3, WNT5A, COL12A1, ALDH1B1, RHNO1, POLR2M, PTPN5,
SAMD12, LOXL1, PRSS8, RCC1, PTCHD4, GMCL1, ZNF581, TMEM59, C21orf58, MRPL27, ITFG1, CLPTM1, ZNF354A, RASA3, ZSCAN31, SMIM11
